Organism: Rattus norvegicus
Source: Enrichr library DrugMatrix
Set type: genes differentially expressed in rat or human cells and tissues after a compound
Resource: https://ntp.niehs.nih.gov/drugmatrix/

Up-regulated or higher (299):
Aadat, Aasdhppt, Abcc2, Acaa1b, Acaa2, Acadl, Acadm, Acat1, Acox1, Acsl4, Adhfe1, Adi1, Agxt2, Ahcy, Ak2, Alad, Aldh6a1, Amacr, Ammecr1l, Ang, Anp32a, Anpep, Aox1, Apcs, Apoa1,
Apoa2, Arf4, Arf5, Arl1, As3mt, Asgr1, Asgr2, Atp5f1d, Atp5mc1, Atp5mf, Atp5pb, Azgp1, Bcap31, Bcas2, Birc2, Blzf1, Bri3, C13h1orf115, C1s, C3, C4bpa, C4bpb, C5h1orf210, Calm2, Canx,
Cast, Cdh1, Cdk9, Cdv3l1, Cebpa, Cela1, Cept1, Cert1, Ces1e, Cfi, Chchd3, Cltc, Cnn3, Commd6, Cops2, Cox5a, Cox7b, Cp, Cpn1, Cpt1a, Cpt2, Cr1l, Crot, Csad, Cth,
Ctsc, Cxcl11, Cyb5a, Cycs, Cyp2a2, Cyp2c22, Cyp2c6, Cyp3a23-3a1, Cyp51, Ddc, Decr1, Dhtkd1, Dnaja2, Dohh, Dpyd, Dpys, Dstn, Dusp11, Ebp, Ebpl, Ehhadh, Eif3h, Emc3, Enpp2, Ephx2,
Erlin1, Fabp1, Fabp7, Fads1, Fads2, Fah, Fahd1, Fam162a, Fbp1, Fcgrt, Fetub, Fgb, Fgf9, Fh, Fmo3, Fth1, Fyttd1, Gadd45a, Gc, Gch1, Gclm, Gemin6, Gk, Glod5, Gne,
Gnpnat1, Gpbp1, Gpm6a, Grpel1, Gsta2, Gstm1, H1f0, Hacl1, Hadh, Hadhb, Hao2, Havcr1, Hdip1, Herpud1, Hhex, Hibadh, Hmgcs1, Hmgn1, Hnrnpf, Hnrnpk, Hprt1, Hsbp1, Hsd17b10, Hsd17b2, Hsd17b6,
Hspe1, Htra1, Idi1, Itih3, Itih4, Jade1, Kdelr2, Klf9, Klkb1, Lamp2, Lamtor2, Lcat, Ldhal1, Lipc, LOC120101643, LOC685548, Lrp11, Lrpprc, Lsr, Ltap1, Luc7l2, Lyplal1, Maob, Map2k5, Mbl1,
Mpst, Mrpl18, Mrpl32, Mrpl43, Msmo1, Mtarc2, Ndfip1, Ndufa10l1, Ndufa5, Ndufv2, Nedd8, Nfe2l2, Nfib, Nipsnap3a, Nlgn2, Nme1, Nnt, Npm1, Nr0b2, Nr1d2, Nsa2, Nudt7, Nupr1, Orm1, Osgin1,
Otc, P4hb, Paics, Pawr, Pcbp1, Pdk4, Pfdn5, Pgrmc1, Plaat3, Plg, Pnrc2, Pon1, Ppp1cb, Prdx1, Prdx4, Prkd3, Proc, Psmc1, Psmd6, Psme1, Rab5if, Rack1, Rbbp7, Rbis, Rcl1,
Rdh7, Retreg1, RGD1564906, RGD1565157, Rida, Rnf19a, Rpl10, Rpl10a, Rpl21, Rpl39, Rps20, Rps8, Rpsa, Scp2, Sdf4, Sds, Sec11a, Selenof, Sephs1, Serp1, Serpina10, Serpina3m, Serpina3n, Serpind1, Sft2d1,
Sft2d2, Skic8, Slc10a1, Slc16a1, Slc22a1, Slc25a30, Slc27a2, Slc2a2, Slc38a3, Slc38a4, Smim26, Snrnp25, Snrpel1, Snx2, Sod1, Sorbs1, Spp2, Sqor, Srsf5, Ssr3, Stat3, Stradb, Sult1e1, Sult2a1, Tbca,
Tcp11l2, Timm8a1, Tm4sf4, Tm9sf2, Tmem14c, Tmem150a, Tmt1a, Tpt1, Tram1, Tspan12, Ttn, Ube2b, Ugdh, UGT1A6, Upb1, Uqcrc2, Vdac2, Vegfa, Vps29, Vtn, Washc3, Wbp1l, Zfp36l1, Zfp598

Down-regulated or lower (301):
Abcb11 Acox2 Acy1 Adh1c Adipor2 Adprs Agpat2 Akr1a1 Alb Alcam Aldh3a2 Amfr Apoa5 Apoc1 Apoe Apoo Arap1 Arhgef19 Asic3 Tat Atp1b1 Atp5mc2 Atp5mc3 Atp6v0b Atp6v0e2
Avpr1a Bach1 Banf1 Bckdhb Bkgd Bmal1 Bsg C18h18orf32 C1qa C1qb C1qbp C1qc C9 C9h2orf69 Ca3 Capn15 Cavin3 Ccdc126 Ccdc167 Ccl6 Cd14 Cd74 Cdc50a Cdo1 Ces1c
Cfap20 Cideb Cisd3 Clpx Cmbl Cmtr1 Cnot8 Comt Cope Cops9 Copz1 Cpb2 Creg1 Creld2 Ctdsp1 Ctsh Cxcl12 Cyp2c11 Cyp2e1 Cyp2f4 Cyp3a18 Cyp7a1 Dapk1 Dcxr Dgat2
Dhrs1 Dhrs3 Diaph1 Dnajc15 Dnase1l3 Dnpep Dpagt1 Dusp3 Echs1 Eef1b2 Ei24 Eif4g2 Eif5 Eif5b-ps1 Emc10 Entpd4 Ethe1 Etnk1 F5 Faap24 Fam120a Fam98a Fasn Fbxw5 Fcf1
Fcna Flna Ftcd Furin G0s2 G6pc1 Gamt Gars1 Gbe1 Gcgr Gck Gda Ghdc Gldc Glul Gnmt Grhpr Gspt1 Gstt3 Guk1 Haao Hal Hp Hrg HSD3B
Hspa5 Hspa8 Ibsp Immt Insig2 Itpa Kcna2 Kctd6 Khk Pnp Lage3 Lamp1 Ldha Ldhd Lgalsl Lman1 LOC100125365 LOC302085 Lrp1 Macrod1 Manf Mat1a Mgat3 Mgst1 Mif
Mocs1 Mogs Mpnd Mrfap1 Mrpl28 Mrps30 Mrps5 Mrps7 Msrb1 Mtarc1 Mtch2 Myadm Napa Naxe Ndufb7 Ndufb8 Nipsnap1 Nit1 Nit2 Notch2 Npc2 Nptxr Nr1h4 Nsun2 Ntmt1
Nudt4 Nus1 Os9 Pabir1 Pah Papss2 Pck1 Pecr Pemt Pex5 Pfdn1 Pfkfb1 Pgam1 Pgap6 Pgk1 Pkdcc Pkig Pklr Pmvk Pnrc1 Polg2 Popdc2 Ppa1 Ppp1r3c Prodh1
Prodh2 Prph Prxl2b Psma2 Psma5 Psmb10 Psmb3 Psmc2 Psmc4 Psmd4 Ptgr1 Pts Pttg1ip Puf60 Pxmp4 Rab17 Rab29 Rad23b Rarres2 Rbp1 Rdh16 Retsat Rexo2 RGD1309362 RGD1561181
Rnase4 Rnf10 Rpl23 Rpl32 Rpl6 Rps15 Rps17 Rps19 Rps3a Rps6 Samm50 Sdf2l1 Sdhb Sec22b Selenbp1 Selenop Sephs2 Serpina3c Serping1 Serpini2 Sert1 Shmt2 Sigmar1 Slc19a2 Slc22a18
Slc25a25 Slc34a2 Slco2b1 Smad5 Smim14 Smpd1 Snw1 Snx3 Sparc Spcs3 Sptbn1 Srd5a1 Srm Ssr2 St3gal6 Stac3 Stap2 Stard10 Stat2 Sult1a1 Sumo3 Tagln2 Taldo1 Tfrc Tmed7
Tmed9 Tmem11 Tmem147 Tmem176a Tmem50a Tmpo Tns1 Trappc1 Trnt1 Tsc22d1 Tsku Tst Ttc13 Tuba1b Tubb4b Ugt2b15 Uqcc2 Urah Urod Use1 Uso1 Usp38 Usp5 Yipf1 Zdhhc16
Zfand6

Set: Idebenone-2500 mg/kg in CMC-Rat-Liver-1d
